Gene list: Cyclazosin
Species: Homo sapiens
Database: Enrichr library LINCS L1000 Chem Pert Consensus Sigs
Set type: genes differentially expressed after treatment with a drug or compound
Resource: https://maayanlab.cloud/sigcom-lincs/#/Download

Up-regulated or higher (247):
EMP1 LGALS1 PPP1R3C FDPS DNAJA3 ERO1A SPINK1 FOSL1 LIPA ANXA5 PRKD3 SLC16A6 PCYT2 SRC ADO MDFIC ENO2 PNPLA3 PDGFRA SHOX2 CST3 ERG28 CHI3L1 ELOVL6 PPL
SCD ELOVL5 CRIM1 CCL2 AREG HMGCS1 GADD45B DKK1 S100A10 FGFR3 CDK16 S100A8 TUBB2A DUOX2 HOPX ZNF586 UCHL1 SEH1L YTHDF1 HILPDA GGCX SESN1 KMO KYNU AADAC
G0S2 SLC1A1 TIMP1 ICAM1 KCNJ16 CORO2B CD9 MMP10 SHISAL1 ALDH3B1 RASGRP1 IFI6 GLDC ALDH1A3 PPP1R15A LDLR SAMD4A COPS7A FTH1 ETNK1 FABP7 ALDH3A1 TNFAIP6 LSS AP1S2
FADS2 PANK3 MAMLD1 PAK1IP1 PRR7 P4HA1 SLC1A3 TM4SF1 DBI PGAM1 SQLE GDF15 SLC2A3 EBP PTPRM EPHX1 AHNAK PVALB FLOT1 EMP3 CYP51A1 DHCR24 GM2A CTSH CX3CR1
SERPINB2 PKM HACD1 LMO4 TIMM22 KRT19 FRY CYP1B1 PEA15 YBX3 MLF2 AHR ECM1 SLC25A1 CXCL3 TIMP3 VCAN IGFBP4 ACAT2 INSIG1 APOA1 DHCR7 FJX1 LY6E TCEAL9
NSDHL AGT IDI1 RBMS1 BHLHE40 SFXN3 CEACAM6 SMYD3 BANF1 ABCC3 ANXA4 FADS1 S100A9 IDH1 NUP85 SLC17A6 PGD MMD ATF3 MSMO1 SLC2A6 CLTC PPIF TPSB2 CES1
INSIG2 CXCL8 AHNAK2 APLP2 SLC25A11 COMT CAST SMAD3 NPR3 TKT G6PD SCGB2A2 APOB GPRC5A BAALC QPCT TMEM147 PDZK1 ADORA2B CAPN2 SC5D IL1RN CXCL2 APOD STC2
SCGB2A1 NRIP3 RAMP1 CCL20 ISLR BCAT1 CDC7 CYP4B1 PUDP CHAC1 FDFT1 FGG ACLY MTCL1 CSTB NECAP1 CNN3 ATP6V1B2 SQSTM1 CRH G3BP1 ALDOC ZFP36L1 CST6 PTGES
HMGCR FLRT3 EREG DHDDS LGALS3 GLUL GPR137B LOXL2 NRXN2 STMN2 CD83 EPS8 AK4 TRIM16 SRPX2 EMP2 DUSP2 PTX3 CYB5A THBS1 KLF2 DUSP5 SERPINA6 NQO1 MCTP1
DIRAS2 UGT2B4 FASN RNF128 TFPI PTGS2 ANXA2 CCL4 DHRS2 HMOX1 CTSK OXA1L BEX1 SPRED2 NRN1 LAMC1 CD44 CCDC86 EFR3A ME1 ZW10 TUBB6

Down-regulated or lower (245):
ACTC1 RNF144A KLF5 BGN CCDC28A TBC1D4 PECR LGALS3BP SHTN1 JADE1 UFC1 IFITM1 MMP9 GREM1 GAB2 FGF13 AUTS2 ARMCX2 MAP7 NPY1R CYBA EPCAM EEIG1 WFDC1 DOCK4
PDE8A MT1G SH3BGRL MACF1 CPE TOP2A PALLD TAB2 FXR1 ZDHHC6 ARHGAP25 MS4A12 MYO1D SNX7 TENT5A SNAI2 UBB SPOCK2 SORL1 LUM RARRES2 MERTK AOC3 HAPLN1 CHGB
WFDC2 IKZF1 TPD52L1 SEC63 IL1R2 POU2AF1 RGS5 MATN2 F2RL1 KCTD5 MLLT11 COL4A5 PDCD4 OLFM4 RGS10 JAG1 INSR ECPAS BMP4 PLCL2 MYH11 FKBP11 PCK1 FNDC3A PCP4
HSD11B2 DEPTOR TMEM176B PPP1R13B CASP7 TMEM176A CA2 GNA14 SLC25A14 ID4 AQP8 LSP1 EFNA1 NDRG1 WWTR1 VIPR1 MYH10 FCGBP HERC5 LEF1 CSGALNACT1 AOPEP ADGRF5 LTF DST
SLPI RBM34 JUP TPM2 MFAP2 ZNF721 RRS1 SLC39A8 CALML3 LXN PLXNC1 CNN1 ELF5 ID3 NUMA1 RBM38 DSE ZNF430 TARP SORBS1 CSRP2 C1QB MINK1 STAB1 NOTCH1
MAF LRRFIP1 ZMYND8 IL2RG COL9A2 DES CXCL14 NID2 SERPING1 KRT14 HSPG2 MYL4 ZNF160 FRZB FGF9 CXCL13 FOXO1 JCHAIN RUNX3 CD3D CDKN1C CD27 ABCG1 AIF1 ATP2A3
HEY1 ARG2 MCOLN1 COCH FOXG1 CDIPT YME1L1 IVNS1ABP REPS2 CRABP1 C1QA DLK1 TENT5C COBL MZB1 FYB1 CXCL12 MT1F ID1 MLXIP KLHL21 CD55 TMSB15A DYSF ACAA2
PLA2G2A LSM5 FSCN1 TMEM87A CAB39 MUC5B IRF4 KRT16 PRDX2 NELL2 EIF2S3 BCL11A CCN2 PHIP EPHA3 TUBA4A SFRP1 PDZRN3 BCL2 HERPUD1 HS3ST3A1 CLIC5 ATP8B1 PADI2 SST
DPYSL3 PDE2A GMFG MAOB ATP8A1 MAN2A1 TRPS1 CISH NDRG2 PHKA1 AMIGO2 JMJD6 ITM2C CYFIP2 BEX4 AHSP TCIM TSPAN13 LIMK2 GPRASP1 RPS17 RAB40B DNAJC12 SELENBP1 CEACAM1
STK26 BST2 HECA SYT1 CYTIP KLK11 RTN1 COQ8A N4BP2L2 KIF14 PLXND1 ACTG2 PLCG2 DGKA CX3CL1 EIF1AY BRD4 CADM1 TNFRSF17 GNPTAB
